NIN
Homo sapiens, Harmonizome dataset LINCS L1000 CMAP CRISPR Knockout Consensus Signatures

ninein (GSK3B interacting protein). This gene encodes one of the proteins important for centrosomal function. This protein is important for positioning and anchoring the microtubules minus-ends in epithelial cells. Localization of this protein to the centrosome requires three leucine zippers in the central coiled-coil domain. Multiple alternatively spliced transcript variants that encode different isoforms have been reported. [provided by RefSeq, Jul 2008] (NCBI Entrez Gene Database, 51199)

Link: https://ncbi.nlm.nih.gov/gene/51199
Set type: gene perturbation
Association: gene-gene associations by differential expression of gene A following perturbation of gene B
Measurement: gene expression by L1000 assay

Increased expression (250):
FABP7, KDM5D, LTF, EIF1AY, RPS4Y1, S100A7, HLA-DQA1, MAP2K6, RUBCNL, PUF60, RCBTB2, LGR5, MAL, HCRT, GLOD4, CASP10, FCER1A, MMP12, PTPRO, SLC47A1, FAR2, FCGBP, CDH3, ADORA2B, COG7,
IGFBP5, NEBL, USP7, TUBB2A, PADI2, TLK2, BCL11A, CEP15, HPGD, CIAO3, DHRS3, CES1, FHOD3, OXA1L, VEGFA, MDFIC, GLO1, ENO2, IDH2, RGS10, PRKCA, PRTN3, MYBPC1, PITX3, LTA4H,
CCNA2, SPINK5, LPAR6, ALOX5AP, ACP6, GAP43, EIF5A, ATP6V1D, PTPRZ1, FOXG1, S100A8, NDUFA9, CLEC5A, GPM6A, TMEM38B, HAUS4, C1QBP, EMX2, ABCG2, MKNK1, KLHDC3, CSTA, GFAP, HSD11B2, DDX3Y,
VSNL1, CLNS1A, CHEK2, PI3, SLC5A6, LYN, CD9, F3, MPPED2, UGP2, H1-10, SIDT1, ALDH1A2, NDRG2, CHP1, BIRC5, MSMB, CNN3, PSMB6, OIP5, ANG, MRPS10, DNTT, CXCR4, EIF3E,
DLGAP5, EPHB2, DIPK1A, TMSB15A, CCR2, CA9, RPRD1A, DENND2B, LAPTM5, PAK1, TCEAL1, BCL2, PKIA, PIMREG, PDE4B, RAB27A, PCOLCE2, ARRB2, LSM2, DPYD, CETN2, ANP32A, NES, LRRN3, GPM6B,
MOXD1, ZDHHC6, TNNT1, SLC16A1, STAC, NR2F1, RIMS3, ATP1B2, PLP1, PSMD10, CD177, GYPC, FAM171A1, ATP11B, DHFR, NEK2, NOX1, ZFP36L2, CD1E, RBM34, DLK1, PODXL, H2AZ2, CLDN8, RNF125,
HILPDA, SDHAF3, YWHAE, SERPINF1, PRUNE2, SV2A, GABRP, LITAF, AURKB, SNAP25, MPP1, PTN, GGH, ECI2, NUP37, MUC5B, YWHAH, CA4, KRT1, ST3GAL5, SLC2A3, POPDC3, ATP1A2, TMEM45A, SCN3A,
CDK14, KCNMB1, ALDH3A2, POLE2, MED22, MUC5AC, BEX1, MUC4, DCAF16, CD48, RSL24D1, PTPN22, GCLC, CD1B, GTPBP8, TRMT2B, DACH1, SLN, CA14, TMEM14B, ZDHHC4, HPF1, PLN, SF3A2, ITGAM,
GATC, UQCRC2, AK5, ACOX2, NHERF1, TARBP1, HPGDS, NUCKS1, OLFM4, CKAP4, TP53I3, PLEKHJ1, RPA2, MYBL2, PECR, TMEM158, RLN1, LGALS13, TPX2, CAMK1, MAD2L1, ZIC1, NR1H2, CNTNAP2, ATP5F1A,
DCXR, SIX3, ACTG2, SIRT3, GCA, GNA13, PRKCQ, GSAP, DPH5, S100B, HMBS, GPD1L, BRCA1, DNAJC7, TREM2, SSBP3, TSPOAP1, COQ8A, GINS2, HP, RPS5, ALDH5A1, MLF1, PSRC1, MTARC1

Decreased expression (248):
IFI27, CLU, ISG15, ADIRF, CXCL10, CCL19, DNAJA3, HSPA1A, TM4SF1, TFPI2, MX1, SGK1, XIC, BST2, TNFRSF10B, LGALS3BP, AHR, ARHGAP29, CXCL13, GSTM3, TENT5A, PLXNB2, DYNLL1, CXCL9, ADAMTS1,
TSPAN13, GCH1, GNG11, ETS2, MGLL, MAP7, PXDC1, CD40, CTSA, MVP, MIR22HG, HMOX1, CDKN1A, NPY1R, SQSTM1, SLC30A1, LAMB1, PTGS2, SCGB2A2, IFI44L, KAZN, SSBP2, FABP4, CXCL14, BASP1,
NOTCH2NLA, NEAT1, TCIM, SLC20A1, PLAAT3, MX2, GPR137B, DOCK9, IFI6, PRKCZ, RIN2, NNMT, HOXC6, RNF6, TIMP1, IFIT1, MAFB, ALDH7A1, DNAJC12, OAS3, ITGAV, IL6ST, KRT19, CDCA4, MCL1,
RAB9A, MAGED1, SERPING1, IFIT3, SDC4, DUSP5, TAP1, JAG1, CXCL11, PDGFC, IRF7, HMGCS1, TFPI, FLRT3, KRT7, TSPYL2, KRT17, ELF4, PHACTR2, SCUBE2, ELF1, IL1R1, TSC22D1, RBPMS, MT1E,
PLXNC1, VWF, FUCA1, SERPINA1, ZBED2, TNFRSF21, NBPF10, CRISPLD2, RPS26, SAT1, PROM1, ZNF512B, NT5E, ITPRID2, RNASE1, ATP9A, LMO2, HSD17B2, MT2A, CCL8, IER5, BICC1, BIK, GPX3, SASH1,
SLC1A1, SPINK2, MAP1LC3B, TSPAN4, SMC1A, HSPB8, TOB2, ZMAT3, FHL2, SP110, LY6E, UBA1, CRIP1, GDF15, PARP12, MET, ACVR1, KCNE4, GPRC5A, SUSD6, DCLK1, TBC1D8, WT1, OAS1, MT1H,
RNF128, RNF4, STAT6, GAREM1, KCNK1, PDE10A, BTG3, RGS13, RPS27L, CCNG2, EVA1B, COMP, NPC1, CST3, LY75, SLC19A2, SSH3, GBP1, LAMA5, GULP1, ADGRG6, CYFIP2, LAMA3, SLC24A3, CCND3,
F5, KRT18, NCK2, PROS1, MTCL1, AREG, AKAP8, SLBP, RETREG2, CPE, PERP, HAUS3, CAPN1, SLC31A2, ETNK1, DUSP6, GREM1, CDR2L, SEL1L3, SNAI2, LAPTM4B, GBP2, MTUS1, LY96, STAT1,
GUSBP3, GPNMB, LSM8, CHN2, IFI30, AQP1, FTH1, MRPS30, MT1G, PLXND1, ZNF160, SIDT2, SPAG9, PTPN13, RSAD2, TXLNA, WSB1, MAST4, GOLGA8A, TRIM22, AMIGO2, ARNT2, PAPSS2, FNDC3A, SKIC2,
DBN1, KLC1, NADK, HTATIP2, PTK2, DICER1, TAF1D, TRIB1, APOL1, RND3, SAMD4A, GSTP1, ELK3, CGA, LIMK2, ECM1, LYPD1, PLEKHM1, G0S2, WASL, KRT8, DDX3X, MT1F
